Organism: Homo sapiens
Source: Enrichr library LINCS L1000 Chem Pert Consensus Sigs
Set type: genes differentially expressed after treatment with a drug or compound
Resource: https://maayanlab.cloud/sigcom-lincs/#/Download

Up-regulated or higher (240):
MAN2A1, RNMT, RNF130, WDR45, ST6GALNAC2, SMARCC2, EPS15, ULK1, CTSA, BEX1, CDK19, MNT, EFHD1, PCK1, GOLGA8H, SELENOP, PEG3, PNRC1, SUN1, RPS4Y1, IGFBP5, KLHDC2, GRN, DAAM1, SYF2,
JUP, SPSB3, BTG1, APOD, ARMCX1, FNBP1L, TMSB15A, PTOV1, TRPM4, RGL2, ANKRD10, CEP68, MGP, RAB40B, BCOR, NUMA1, SPOCK1, CHGB, PIK3CA, SOS2, WASL, SCGB2A1, STON1, NOP53, PTPRA,
PSIP1, SIRT1, LAMB2, TBC1D4, NPIPA1, BMP2, JUND, EGR3, RTN2, ZSWIM8, INSR, DSP, CD81, BTBD3, DDAH2, EEF2, DUSP6, PAN2, TXNIP, CYTH1, SIDT2, SCGB2A2, AZGP1, SLC38A10, PHKA2,
FBXO21, PRKAR2B, RPS6KA5, BNIP3L, ARID4B, MKRN1, IRS2, CCDC28A, WDR19, ERBB3, P4HTM, BAZ2B, ABAT, RNF103, ARL6IP1, CIRBP, VPS13B, BAG6, LAMP5, TMX4, SYT17, GUSB, ERBB2, MAGED1, NME3,
CLEC11A, MAN2C1, SLC35E2B, GSDMB, WIPI2, SLIT2, PEG10, PBX3, EIF3L, ARHGEF7, VAMP1, ZSCAN18, FOXO4, NCOA2, PCMTD2, NRIP1, TSC2, ITM2B, SCGB1D2, APPBP2, YPEL5, ENPP2, DUT, TNS3, PDCD4,
PLCB4, PLAAT3, TLE4, CAMK2N1, ACADVL, SOX4, HNRNPH2, CHD4, MARCKSL1, JARID2, HECA, PLCG2, ISYNA1, PTCH1, GOLGB1, RETREG2, DPYSL2, ARMCX2, YPEL1, CCNL2, TNNT1, FOXO3, NUCB1, RAB13, PNISR,
WDR13, NUSAP1, RSRP1, MOAP1, TRIB1, AKR7A2, PRKAR1A, HDAC6, FGF9, MYO6, PBX1, HDAC5, HIP1R, GPX4, SEZ6L2, WEE1, GOLGA8A, CDIPT, AKR7A3, TUBA1A, C2CD5, ZMIZ1, SGSM2, PBXIP1, PRKCSH,
FAM3C, HLTF, LGR4, CALCOCO1, HMG20B, ZNF83, CDK5RAP3, ESYT1, AKAP9, IGFBP2, TM7SF2, SULT1C2, PPP2R5C, GCC2, BRD8, TMEM50A, WDTC1, WDFY3, KLHL24, MTMR11, VCAM1, SH3BGRL, PDGFD, BBX, ALDH6A1,
HNMT, TPP1, BSG, USP11, ORAI3, PLEKHA5, TST, TNFSF10, NISCH, DLK1, HSD17B11, CEMIP2, EFHC1, TIMP3, TLE1, RGS16, SARAF, TIAM1, SEMA3C, GAS1, ATP6AP2, RERE, FRAT1, DEPP1, HMGB2,
CTSF, TNKS, STMN1, ATP9A, GLG1, AMIGO2, TRAPPC6A, IRS1, CCNG2, FSTL1, NID2, JMJD1C, HBP1, USP9X, HERC1

Down-regulated or lower (243):
ABCG2, ACAT2, ACP5, ADORA2B, AIMP1, AIMP2, AKR1B10, ALG5, ALOX5AP, ANXA1, AP1S1, AQP3, ARL1, ASNS, ATF3, ATP10B, BAG2, BCAT1, BCL2A1, BTG3, CASP10, CASP4, CASP7, CCDC86, CD48,
CD52, CDC123, CDC42SE1, CDKN1A, CEBPG, CEMIP, CHORDC1, CIAPIN1, COMMD10, CORO1C, CSTA, CTPS1, CTSS, CXCL8, CYB5A, CYCS, CYP4B1, CYP51A1, CYTIP, DDIT4, DEF8, DEFB4A, DENND1A, DHCR24, DHCR7,
DKC1, DMBT1, DNAJC7, DSG3, EBP, EEF1E1, EIF2S2, EIF3J, EIF4EBP1, EIF5, EIF5A, ELOVL6, FABP5, FABP7, FADD, FAS, FGFBP1, FHL2, FKBP11, FKBP14, FOLR1, FTSJ1, FXYD5, GABPB1, GCLM,
GEMIN6, GLIPR1, GLRX2, GLRX3, GLTP, GOLT1B, GPRC5A, GPX2, GSTO1, GTPBP8, HBB, HIGD1A, HK2, HMGCS1, HMOX1, HOPX, HSPA14, HSPA4L, HSPD1, HSPE1, HUS1, IDH3A, IFI44, IFRD2, IGFBP3,
IL13RA2, IL1RN, INPP1, IRAK1, ISG20, ITGB1BP1, KRT13, KRT5, KRT6A, KRT81, LAMP3, LCN2, LCP1, LMO4, LRRC59, LTF, LY6D, LYZ, MAGEA3, MAL, MALL, MALT1, ME1, ME2, METTL1,
MLLT11, MMP12, MOCOS, MRPL3, MRPL35, MRPL39, MRPL42, MRPL58, MRPS7, MRTO4, MSMO1, MUC4, MYO1B, NCF2, NDC1, NDUFAF4, NGRN, NIP7, NME1, NOC3L, NOLC1, NOP16, NQO1, ODC1, P2RX5,
PAICS, PAK1IP1, PDE4B, PDSS1, PEA15, PFDN2, PI3, PITX1, PLA2G2A, PLAC8, PMAIP1, PNO1, POLE3, POLR3K, POPDC3, PPIF, PRMT5, PRPF4, PSAT1, PSMD11, PSMD12, PTGES, PTP4A1, PYCR1, RAB32,
RAB5IF, RABEPK, RAD23B, RAD51C, RIOX2, RNASEH1, RPL26L1, RPP38, RPP40, RRP15, RRS1, S100A10, S100A2, S100A8, S100A9, SCD, SCGB1A1, SELL, SERPINB5, SFN, SFTPD, SLC25A46, SLC2A1, SLC2A5, SLC31A1,
SLC39A8, SLC3A2, SLC7A11, SLPI, SNRPA1, SORD, SPINK5, SPRR1A, SPRR2B, SPRR3, SRM, SRP72, SRPRB, SRSF7, SSR1, STAC, STEAP1, TAGLN2, TFRC, TIGAR, TIMM17A, TIPIN, TMX2, TNFRSF12A, TPM4,
TRIAP1, TRIB3, TRIM14, TRIM16, TRIM29, TSPAN8, TSR1, UBE2E1, UCHL3, UCHL5, UMPS, UQCRH, WDR12, WDR3, WDR43, WWC1, XPOT, YRDC

Set: LY-294002
